Organism: Mus musculus
Source: Enrichr library RNAseq Automatic GEO Signatures Mouse
Set type: genes differentially expressed between conditions of a GEO RNA-seq study

Up-regulated or higher (250):
Pira2, Cfh, Ctnnd1, Cep85l, Capn5, Sh3bp4, Tspan33, P2ry6, Dscam, Fmnl2, Rab3il1, Hlx, Hba-a1, Skap2, Stom, Plekhm3, Cebpa, Pirb, Spi1, Slamf9, Cacnb3, Grk3, Rasgef1b, Ctsz, Tep1,
Ptpro, Tnfrsf4, Trgc2, Eepd1, Slc41a2, Csf2rb, Rtl5, Cd4, Alox5ap, Cd300lf, Napsa, Tasl2, Rab43, Lyn, Il1b, Sash1, Tnfsf12, Nlrp1c-ps, Vcam1, Cd244a, Il13ra1, Marcks, Rgs18, Nostrin, Csf2rb2,
Ifi30, Plbd1, Rab44, Mtcl2, Stx7, Cds1, Lgmn, Rps4l, Notch2, Hivep1, Paqr5, Papss2, Klf4, Olfm1, Tifa, Ccnd1, Fut4, Penk, Tmcc3, B4galt6, Rgs2, Unc93b1, Bahcc1, Irf5, Epha2,
Asb2, Plcg2, Dst, Prnp, Cybb, Ryr1, Naip6, Sh2d1b1, Tubb6, Dmxl2, Spire1, Clec10a, BC035044, Loxl3, Scarb1, Trgc1, Hba-a2, Rab11fip5, Cxcl9, Hck, Clec12a, Marcksl1, Sirpa, Slamf8, Map3k20,
Arhgap17, Rasa4, Aif1, Tnfrsf11a, Sh3bgr, Mcemp1, Tcp11l1, Apba1, Pgam2, Nedd4, Tlr9, Cd180, Hbb-bt, Scart1, Sema4c, Nxpe1-ps, Pbx1, Nek6, Lpcat2, Fgr, Cd300c2, Myof, Rap1gap, Irf8, Fscn1,
Arap3, Lifr, Arc, Zfp385a, Cd300a, Adap2, Grn, Crispld2, Lacc1, Arhgap21, Trgv2, Csf1, Tnfrsf21, Slc11a1, Sowahc, Cfp, Src, Fcer1a, Rnf144b, Trgc4, Xcr1, Slc15a4, Alox5, Pld4, Cacna1s,
Ppt1, Mpeg1, Tyrobp, Lrrc25, Hsd3b7, Arhgef10l, Trgv4, Myo1c, Slc8b1, Asph, Cd63, Ptafr, Lilra6, Dock7, Il15, Arhgef10, Carmil1, Slc16a9, Slc46a3, Plvap, Cbfa2t3, Iqsec2, Agap1, Nfkb2, Naaa,
Kcnj2, Ebi3, Hgf, Met, Kcnip3, Ifitm2, Stab2, Klri2, Gm7694, Igsf6, Shtn1, Cyb561a3, Sirpb1a, Tcf4, Ldlrad3, Serpinh1, Vill, Rrad, Cmbl, Gm2a, Ckb, Zfp1002, AC125149.3, Tmem51, Sh3pxd2b, Plxnb2,
Zfp366, Rhob, Cox6a2, Ccl6, Nxpe4, Prkcd, Pstpip2, Gpr162, St3gal2, Cdh5, Tns3, Ero1b, Ncf2, Arhgap32, Foxp3, Ltbr, St3gal5, Slc49a3, Trib1, Atp1a3, Hipk2, Cttnbp2nl, Pianp, Trim30b, Fcer1g,
Slc2a6, Ceacam1, Il12b, Nectin4, Zc3h12c, Scimp, Gpr35, Tifab, Fads3, Hbb-bs, Plk2, Asprv1, Rgs12, Dnaaf3, Fasn, Cdc42bpb, Rgl1, Pira13, Naip5, Ikzf2, Rin2, Rassf4, Upb1, Psap

Down-regulated or lower (250):
2410004B18Rik, 2510039O18Rik, Abcc4, Acaa2, Acss2, Add3, AI467606, Aicda, Anapc11, Ankrd54, Arhgap15, Arl2bp, Arl4a, Arl6ip5, Armc10, Atp1a1, Atp1b3, Atp5mg, Atp6v1f, Atpaf1, Atxn7l3, B3galt4, B3gat3, B3gnt9, B4galt1,
B4galt7, Bacc1, BC021614, BC030336, Bcl11b, Bnip3l, Btbd1, Btbd19, Calcrl, Ccdc71l, Ccnq, Ccpg1, Cd247, Cd3d, Cd3g, Cd5, Cd6, Cd8a, Cd8b1, Cd96, Cdc14b, Cdkn2aip, Cdkn2d, Cetn3, Churc1,
Clec3b, Clint1, Clns1a, Commd6, Cops9, Cox16, Cox6c, Cry1, Ctbp1, Ctdsp1, Scp2, Cytip, D8Ertd738e, Dapk3, Dcp1b, Ebpl, Eif3i, Elovl7, Emc10, Emg1, Ets1, Ezr, F8a, Fam186b, Fam3c,
Fbxo31, Fbxo46, Fis1, Flot1, Focad, Frrs1, Fxyd5, Gimap5, Gimap8, Glb1, Glo1, Glrx5, GM20388, Gm9726, Gmfg, Gnptg, Hadh, Hcst, Hdhd5, Hid1, Higd2a, Iars2, Ier3ip1, Ift20, Ighv1-80,
Ighv5-6, Igkv12-41, Igkv12-46, Ing1, Klf3, Klhl25, Klhl6, Leprotl1, Lfng, Lrrc28, Lrrc8a, Lsm4, Map1lc3b, Marchf2, Mat2b, Mcrs1, Med11, Mettl23, Mkks, Mmut, Mob2, Mplkip, Mpnd, Mpst, Mr1,
Mrpl33, Mrpl41, Mrpl58, Mrps24, Mrps9, Msh2, Mta3, Myl12b, Ndufa10, Ndufb10, Ndufb11, Nme2, Npm3, Nt5dc1, Ntaq1, Nudt16l1, Oard1, Oxct1, Park7, Pcif1, Pde4d, Ggt1, Pigk, Pink1, Pip4p2,
Pip5k1a, Pitpna, Pitpnc1, Pknox1, Plpp6, Polr2j, Pot1a, Ppm1a, Prkcq, Prss2, Ptgr3, Ptpra, Qprt, Rabgap1l, Rap2b, Rassf1, Rassf5, Rbm45, Reck, Ric8a, Ripor2, Rit1, Rnf103, Rnf7, RP23-220F20.2,
RP23-41B18.5, Rtn4rl1, S1pr1, S1pr4, Sap30l, Sdhaf4, Selenof, Selenoo, Sem1, Septin1, Sfxn3, Sgk1, Skap1, Sla2, Slain1, Slc25a4, Slc25a51, Slc30a4, Slc35c1, Slc37a3, Smap2, Snapin, Snx4, Srp9, Ssbp4,
Stim1, STRA13, Suclg2, Taf10, Tbcc, Tent5c, Thap11, Timm29, Tle5, Tmem160, Tmem18, Tmem234, Tmem50a, Tmem71, Tmx4, Tnfaip8l1, Tnfaip8l2, Tnk2, Tox, Tprg1l, Trbc2, Trim8, Trir, Tshz1, Tsnax,
Tspyl4, Twf2, Ube2h, Ubl5, Uimc1, Unc50, Ust, Vat1, Vgll4, Vps25, Vps4a, Vsir, Wdr83os, Zbtb2, Zbtb25, Zdhhc20, Zfp24, Zfp472, Zfp639, Zfp69, Zfp874a, Zfp954, Zfp968-ps, Zmat5, Znrf2

Set: Neurological Hsan-I-Associated Sptlc2 Fitness GSE112715 1
Study: GSE112715
